Organism: Homo sapiens
Source: Harmonizome dataset DeepCoverMOA Drug Mechanisms of Action
Set type: drug perturbation
Association: gene-small molecule associations by differential expression of gene following small molecule perturbation
Measurement: protein expression by mass spectrometry

High expression (98):
FN1 SPDL1 CYP51A1 LEPROTL1 MDM4 ARHGEF4 CENPF PYGM TNFRSF10D FDFT1 PEX5 CENPE TBC1D31 TRMT44 STK16 ACSL6 ZMYM6 MAZ TBC1D12 SLC31A1 RBM23 ZNF480 HMGCS1 DHRS1 TSPAN15
GATD1 SEPTIN5 MT-ND5 COX16 USP48 KCNAB2 RNF139 GALNT14 MAD2L2 ZNF268 IDI1 SQLE DIRAS1 SEMA6B CDKN3 TENM2 ANKRD26 ZC3HAV1 UPRT FBXO46 OXNAD1 FADS1 MMGT1 CEP63 EVL
ZNF518B TRMT2B SPPL2B HNRNPU TMEM120B KLHL20 TMEM97 SLC6A6 PCBP4 HDAC7 COX7A2 SPRTN DNPH1 XYLB ARAP2 PGPEP1 ZNF428 CPA4 EPB41L4B TFR2 SLC30A5 TRIM37 RNF220 SDC4 COQ5
MRNIP STARD3NL DIPK2A ZNF410 TMCO6 PTP4A2 NDUFS5 ZNF567 ASAP3 ZFP62 ILRUN MCL1 NDUFB3 AGRN ARHGAP22 SCARB1 ACSL3 SRD5A3 VMA12 CDC6 HAUS2 CLASRP ERI1

Low expression (99):
- ADPRH (ADP-ribosylarginine hydrolase)
- TTN (titin)
- MYT1 (myelin transcription factor 1)
- TP53 (tumor protein p53)
- ALPK3 (alpha kinase 3)
- UBXN8 (UBX domain protein 8)
- THEM4 (thioesterase superfamily member 4)
- DUOX1 (dual oxidase 1)
- NEK4 (NIMA related kinase 4)
- TMEM87B (transmembrane protein 87B)
- ZNF827 (zinc finger protein 827)
- MKRN1 (makorin ring finger protein 1)
- PTTG1IP (PTTG1 interacting protein)
- SESN2 (sestrin 2)
- PSRC1 (proline and serine rich coiled-coil 1)
- DXO (decapping exoribonuclease)
- KMT2B (lysine methyltransferase 2B)
- E2F4 (E2F transcription factor 4)
- CYLD (CYLD lysine 63 deubiquitinase)
- ZCCHC10 (zinc finger CCHC-type containing 10)
- ESYT2 (extended synaptotagmin 2)
- CHKB (choline kinase beta)
- FTL (ferritin light chain)
- NOL3 (nucleolar protein 3)
- GOLGA4 (golgin A4)
- ABHD14A (abhydrolase domain containing 14A)
- SUPT3H (SPT3 homolog, SAGA and STAGA complex component)
- GBA2 (glucosylceramidase beta 2)
- CPPED1 (calcineurin like phosphoesterase domain containing 1)
- BLTP1 (bridge-like lipid transfer protein family member 1)
- CEP290 (centrosomal protein 290)
- PABPN1 (poly(A) binding protein nuclear 1)
- CD99 (CD99 molecule (Xg blood group))
- ACTBL2 (actin beta like 2)
- DEPDC1 (DEP domain containing 1)
- CKS2 (CDC28 protein kinase regulatory subunit 2)
- FTH1 (ferritin heavy chain 1)
- CES3 (carboxylesterase 3)
- MXRA7 (matrix remodeling associated 7)
- DES (desmin)
- PIMREG (PICALM interacting mitotic regulator)
- IFNGR1 (interferon gamma receptor 1)
- PIP (prolactin induced protein)
- USP43 (ubiquitin specific peptidase 43)
- TTC31 (tetratricopeptide repeat domain 31)
- STMN2 (stathmin 2)
- FAM177A1 (family with sequence similarity 177 member A1)
- ERVK3-1 (endogenous retrovirus group K3 member 1)
- GAS2L3 (growth arrest specific 2 like 3)
- CDS2 (CDP-diacylglycerol synthase 2)
- KIF5C (kinesin family member 5C)
- MAF1 (MAF1 negative regulator of RNA polymerase III)
- RHOBTB3 (Rho related BTB domain containing 3)
- PRR36 (proline rich 36)
- FGFBP1 (fibroblast growth factor binding protein 1)
- TRAF3IP2 (TRAF3 interacting protein 2)
- ALG5 (ALG5 dolichyl-phosphate beta-glucosyltransferase)
- VIM (vimentin)
- TNFRSF10B (TNF receptor superfamily member 10b)
- FGD1 (FYVE, RhoGEF and PH domain containing 1)
- HLA-E (major histocompatibility complex, class I, E)
- ABCD1 (ATP binding cassette subfamily D member 1)
- PCGF5 (polycomb group ring finger 5)
- COQ2 (coenzyme Q2, polyprenyltransferase)
- RIPK4 (receptor interacting serine/threonine kinase 4)
- SLC7A6OS (solute carrier family 7 member 6 opposite strand)
- CDKN1A (cyclin dependent kinase inhibitor 1A)
- DGKE (diacylglycerol kinase epsilon)
- TMEM200A (transmembrane protein 200A)
- CEMIP2 (cell migration inducing hyaluronidase 2)
- CRIPT (CXXC repeat containing interactor of PDZ3 domain)
- TIAM2 (TIAM Rac1 associated GEF 2)
- PPHLN1 (periphilin 1)
- MAFF (MAF bZIP transcription factor F)
- CDPF1 (cysteine rich DPF motif domain containing 1)
- ANK2 (ankyrin 2)
- C6orf132 (chromosome 6 open reading frame 132)
- SPEG (striated muscle enriched protein kinase)
- CCAR2 (cell cycle and apoptosis regulator 2)
- HSP90AA4P (heat shock protein 90 alpha family class A member 4, pseudogene)
- FBXL19 (F-box and leucine rich repeat protein 19)
- N4BP2 (NEDD4 binding protein 2)
- RHOD (ras homolog family member D)
- POLR2M (RNA polymerase II subunit M)
- GINS2 (GINS complex subunit 2)
- GLRX (glutaredoxin)
- TGOLN2 (trans-golgi network protein 2)
- GID8 (GID complex subunit 8 homolog)
- TFAP2A (transcription factor AP-2 alpha)
- POMGNT1 (protein O-linked mannose N-acetylglucosaminyltransferase 1 (beta 1,2-))
- EIF4G1 (eukaryotic translation initiation factor 4 gamma 1)
- VAPA (VAMP associated protein A)
- FUT1 (fucosyltransferase 1 (H blood group))
- OGFRL1 (opioid growth factor receptor like 1)
- CCNF (cyclin F)
- TPM4 (tropomyosin 4)
- PER1 (period circadian regulator 1)
- CD276 (CD276 molecule)
- CDC37 (cell division cycle 37, HSP90 cochaperone)

Gene list: Basimglurant
Link: https://pubchem.ncbi.nlm.nih.gov/compound/11438771
